Set: GSE153189 1 V 0 INTERFERON GAMMA MOUSE
Species: Mus musculus
Database: Enrichr library RummaGEO DrugPerturbations 2025
Study: GSE153189
Set type: genes differentially expressed after treatment with a drug or compound
Resource: https://rummageo.com/

Up-regulated or higher (1138):
Tead4, Ccnd2, Nde1, Fam171a1, Pomk, Trp53, Ascc2, Ahctf1, Prkg2, Dlc1, Arl16, Glis2, Haus6, Cnst, Rhno1, Lama3, Dus1l, Pop1, Nacc2, Slc25a38, Dctn1, Fads1, Ccnf, Tmem41a, Rexo2,
Syncrip, Fbxo16, Dock8, Elovl4, Col18a1, Eif4ebp2, Aspm, Kcnk6, Ece1, Wdhd1, Ets1, Fus, Rac3, Gpr161, Extl3, Naa40, Cyb5a, Cryab, Ap2b1, Gramd2a, Tmem131, Robo1, Nptxr, Cav1, Enah,
Brca1, Nasp, St3gal4, Map3k3, Ap4s1, Sema3c, Aqp5, Snrpn, Srm, Zfp90, Braf, Pwp1, Slc35b4, Rab27a, Tshz1, Mmd, Zcchc17, Ube2q2, Taf4, Lrch2, Tada2b, Tpm1, Dnajc13, Phlpp1, Anapc15,
Inpp4b, Tspan9, Dcun1d4, Dicer1, Cherp, Nol10, Zfp407, Glt1d1, Trim29, Apcdd1, Adamts9, Bmpr2, Mcm5, Urb2, Aurka, Gemin4, Nr2c2, Cdc25c, Ift20, Plekha7, Rasal2, Sap130, Nat10, Ddx27, Clasp1,
Iffo2, Arhgap31, Dis3l, Tgs1, Gjd3, Nup155, Rnf150, Srgap2, Plch2, Tmem131l, Nop2, Fktn, Dtl, Emp1, Gps1, Dok7, Nkain4, Acin1, Spc24, Smc1a, Ank, Traip, Depp1, Rrm1, Ankrd44,
Prep, Rab23, Pygo2, Atg2b, Col8a1, Ilf2, Nav1, Ints14, Golm2, Tarbp1, Ankib1, Plxna1, Wif1, Fyn, Il1r1, Utp4, Sprr1b, Thbs1, Ctdp1, Tada2a, Smim5, Gli1, Ppp1r8, Epb41, Als2,
Dll1, Ogfod1, Luc7l2, Dhx33, Mmgt1, Baz1b, Bysl, Upf3b, Ankrd52, Cacna2d1, Akap1, Pbk, Lsm14b, Cops9, Rad51ap1, Pcyox1, Atf6b, Fgf13, Adam12, Ehd1, Camk4, Bltp3a, Nol6, Tmppe, Tmsb4x,
Cdh2, Lin28b, Mpp7, Huwe1, Rbm12, Mtap, Abtb3, Adamts10, Tmem42, Rflnb, Phactr4, D630045J12Rik, Tmem79, Fastkd2, Gli3, Uhrf1, Fbxo22, Upk2, Fst, Pyroxd1, Limk2, Pi15, Nckipsd, Top1, Farsa,
Sfpq, Axin2, Ftsj3, Gspt1, Dkc1, Cpd, Plac9, Xrcc2, Kcnc3, Ccar1, Eif4g3, Tex15, Tmed8, Mink1, Gpn1, Fzd3, Rogdi, Lifr, Elof1, Frmd6, Dna2, Snrnp200, Etnk1, Hdlbp, Sema4a,
Rrp12, Fam219b, Cdc25a, Smg5, Ttc4, Lmo7, Actb, Trpv6, Cenpf, Asb1, Pi4ka, Snx19, Ptbp1, Sgcb, Ttll4, Carm1, Ptpn3, Bzw1, Sfswap, B4galt6, Id4, Tbx3, Bola3, Ephb1, Cavin2,
Lrp8, Gpsm2, Akr1b1, Vcl, Adgra3, Mllt1, Fgfr2, Cdk6, Rrm2, Uhmk1, Rdx, Sostdc1, Piezo1, Tmem72, Nfib, E2f2, Mybl2, Hnrnpa2b1, Lrp4, Ptprz1, Gls, Dusp6, Gpatch2, Tpr, Smpd4,
Cdhr1, Polr2d, Dock6, Pcyox1l, Cops5, Dlx6, Abl2, Mims2, Kat2a, Gpat4, Col12a1, Srsf6, Uggt2, Itgb4, Cald1, Fubp1, Ocel1, Plcg1, ZNF384, Slc9a8, Hyal2, Cadm1, Tubg1, Dmxl2, Slc35e1,
Clcn5, Rap2a, Ubn1, Tln1, Slc35a4, Coch, Adgrg1, Igsf9, Map2k3, Card10, Deptor, Gjb4, Cpeb2, Phtf2, Gprc5a, Cipc, Slc39a13, Traf3, Bcl11b, Cc2d2a, Tnrc6c, Tbc1d2, Smarca4, Prom2, Luzp1,
Pfn2, Fads2, Zfp512b, Sh3rf3, Tm4sf1, Megf9, Phldb1, Atp9a, Nop58, Cables2, WASHC2C, Esyt3, Sox13, Raver1, Tmem40, Asap2, Slc12a2, Htra1, Jag1, Bmp1, Fen1, Fam168b, Tns3, Phtf1, Ckb,
Csnk1g1, Plekha1, Rbm27, Wdr35, Ttyh2, Edc4, Adamts1, Tmem132c, Ddx21, Tubb4b, Tmem64, Eif5a2, Gcnt4, Dck, Pgap6, Wdr33, Itgb6, Psme3, Hecw1, Raf1, Rdh10, Impact, Ccn1, Kcnk5, Mapre2,
Ext1, Notch2, Nipal4, Ina, Cdk12, Klhl20, Syde1, Cnot4, Sdc1, Hs6st2, Cyp26b1, Zzz3, Sema4f, Cdh3, Rtca, Slc22a15, Dhx9, Plcb4, Foxp1, Orc2, Fermt1, Ca12, Hcfc1, Ppl, Stx2,
Sdc3, Entpd5, Slc29a4, Nup85, Ncstn, Fam13b, Nav2, Slc35g1, Utp25, Traf7, Wdr77, Bok, Cops7a, Map4, Thbs3, Dusp14, Lipg, Ptpn14, Sh3d19, Itsn1, Mcm6, Zfp638, Erc1, Itpr1, Cnn2,
Ids, Fam167a, Dusp7, Yeats4, Ccdc80, Foxi1, Gpatch3, Grk5, Tent4b, Bhlhe41, Ncoa5, Sf3b1, Ccnk, Exo1, Rasa3, Chst7, Trpc1, Adamts8, Pcolce2, Tes, Pid1, Gcn1, Slc25a19, Skic8, Adamtsl3,
Rnf128, Mme, Ly6d, Polr3g, Selenoi, Runx1, Slc16a13, Mthfsd, Map4k4, Foxa1, Mfn2, Tnpo3, Cdkn2c, Cbx2, Tmem184c, Dusp9, Ccne1, Col9a3, Prpsap1, Stac2, Eogt, Depdc7, Rab22a, Coil, Sh3pxd2a,
Rerg, B4galt4, Gon4l, Plekhh2, Ndufs1, Sipa1l1, ZNF280B, Runx3, Ccdc88c, Zmym1, Podxl, Mb21d2, Chd7, Ccdc93, Cdc42bpa, Ttc7b, Dhx37, Nploc4, Gng10, Orc1, Med12l, Dlx5, Bdkrb2, Exoc4, Pcyt1b,
Ckap2, Smtn, Tfdp1, Txlna, Adgrl1, Mybbp1a, Grhl3, Bptf, Ergic2, Igf1, Cdk14, Slc19a1, Usp7, Peak1, Atg16l1, Nectin1, Epb41l2, Pus7l, Trib2, Cebpz, Abca12, Nop56, Trak2, Lgr5, Nol11,
Ehd2, Perp, Rrs1, Ncapg2, Stau1, Mpdz, Cand2, Elmo2, Zswim1, Cdc73, Rap1gds1, Dgkz, Ap1s1, Pigm, Tsc22d1, Fat4, Plcl1, Bpifc, Casp2, Hyou1, Bicc1, Bmp7, Srgap1, Parp1, Mroh2a,
Adrb1, Gjb3, Sf3a1, Xpo5, Atp6v0e2, Tipin, Foxq1, Flvcr1, Zc3h11a, Klhl21, Fhl2, Incenp, Sccpdh, Gatb, Frmd5, Nrp1, Xrcc5, Zfp142, Fscn1, Megf10, Zfp335, Mprip, Mob3a, Brinp3, Nolc1,
Gbf1, Plekho1, Mab21l4, Utp20, Ptcd3, Prss53, Pigt, Dmkn, Gnao1, Zfhx3, Cdh24, Tspan13, Phospho1, Zyx, Myh10, Cad, Kctd12, Srsf1, Tubb6, Dcc, Myb, Erfe, Il17re, Lrrc8c, Recql,
Cse1l, Rfng, Pmm2, Tgfb3, Tnrc18, Smarcc1, Clspn, Rpa2, Polr1b, Smyd5, Tmem150a, Hsd17b7, Palld, Atxn1l, Rrn3, Svil, Eftud2, Afg3l2, Calhm2, Mcm3ap, Mars2, Kpnb1, Slit2, Bcar3, Ndufb2, Rbm38,
Slc6a6, Ttpal, Klrg2, Slc4a4, Ctdspl, Map3k21, Pou2f3, Orc6, Ddx6, Kpna6, Crim1, Lrrk1, Tfrc, Ism2, Rin1, Trio, Glyr1, Rad54l2, Tmcc1, Dusp11, Hnrnph1, Rcc1, Ptpn1, Pif1, Lbr,
Slc25a44, Ppp1r10, Abcb1b, Brsk1, M1ap, E2f8, Vax2, Mier2, Phlda3, Thoc1, Glg1, Lfng, Sgk1, Eps8, Ampd2, Strn, Pprc1, Nceh1, Tm7sf3, Hnrnpu, Dennd2c, Tfcp2l1, Ppan, Uggt1, Sos1,
B4galnt3, Tchh, Calr, Fjx1, Smim3, Rai14, Pdcd11, Tinagl1, Map3k6, Plppr2, Tomm34, Aqp8, Galnt10, Tpst1, Kalrn, Kank2, Defb36, C2cd5, Dtwd2, Heatr3, Pfdn4, Qrsl1, Ssh2, Tma7, Clu,
Mcc, Lrrfip1, R3hdm1, Tiam1, Uqcrc1, Gapvd1, Ankrd35, Spats2l, Trp53inp2, Ncapd2, Drosha, Mylk, E2f7, Clasp2, Plekha8, Ybx3, Kat14, Bzw2, Bpgm, Ccn2, Nup205, Pdlim5, Vopp1, Pou2af3, Camsap2,
Atic, Krit1, Abi2, Gid8, Nkrf, Krt6a, Stk4, Txndc16, Vdr, Stard8, Igsf9b, Osmr, Pole4, Eif4g1, Ipo9, Chd4, Ptn, Naa60, Fam222b, Prim1, Arl4c, Apbb2, Zmat3, Magee1, Ppip5k2,
Tcp11l1, Myo19, Ttll10, Cngb3, Dse, Nagpa, Arfgef2, Hipk3, Stx1a, Tfb2m, Atrip, Pdgfb, Prss23, Lima1, Sh3bp5, Ncdn, Angel1, Fancm, Trim24, Atg4b, Sort1, Cstf2, Trim59, Wnt10a, Pnn,
Kif26b, Smim30, Fech, Msrb3, Uck2, Bdh1, Slc7a6, Capn2, Fbxo45, Upf1, Ccne2, Golga4, Stx16, Ddx47, Il17ra, Mmp25, Bcl2, Tmem132a, Dpp9, Mgp, Ldlr, Foxm1, Fbln5, Cnot10, Slc1a3,
Mat2a, Zbtb38, Itln1, Bex2, Cfap141, Tns4, Moxd1, Mical2, Zfp451, Synrg, Tgm5, Fndc3b, Fzd1, Hmgb2, Nqo1, Gnptab, Pkp1, Wdr47, Cntfr, Ncbp1, Ptpn23, Cluh, Fgfr1op2, Gabpb2, Myo5a,
Mlf2, Klhdc8a, Lamc2, Smchd1, Dido1, Rnasek, Fry, Arfgef1, Ass1, Wdr75, Zc3h13, Celf1, Jagn1, Adgrl2, Kif26a, Rgl1, Exosc10, Ncoa3, Sigmar1, Sik2, Hnrnpm, Casp8, Dennd4a, Elovl2, Mre11a,
Tor1b, Gtf2i, Hspa4, Gusb, Def6, Aldh3a1, Shox2, Ipo13, Camk2n1, Krt14, Pradc1, Hlf, Arhgap44, Tbc1d9, Tusc2, Akap8, Hs6st1, Myc, Ylpm1, Urb1, Mkln1, Sec14l5, Lamb1, Dlg4, Acad10,
Tmem43, Rbm28, Aak1, Sec22c, Nelfcd, Wnk1, Panx1, Ubap2l, Mob3b, Col17a1, Exosc2, Tfdp2, Mapk14, Kirrel1, Cand1, Slc43a2, Msh6, Skap2, Sys1, Psrc1, Hip1, Tcerg1, Emg1, Stk38l, Prelid3b,
Sema3f, Cachd1, Mrpl19, Krt17, Porcn, Cenpl, Clock, Hk2, Plau, Snrnp25, Slc35d1, Klhdc10, Sash3, Flrt2, Nif3l1, Trp53rkb, Cstf1, Efnb2, Cops7b, Rps6ka4, Dpy19l3, Hdac1, Gxylt1, Fanca, Usp44,
Nudt4, KIAA0408, Slc23a2, Krt28, Bbs1, Rtf2, Galnt4, Vim, Chaf1a, Lrba, Afap1l2, Mast2, Baiap2, Chtf18, Pbx1, Trerf1, Castor2, Prkar2a, Prkcsh, Tcf19, Pmepa1, Nuak1, Slc36a4, Arl6ip5, Zw10,
Zmynd8, Bend7, Abcf2, Fzd9, Ywhab, Nifk, Dpy19l1, Pclaf, Trip12, Polr3b, Larp7, Ctnna2, Farp2, Mthfd1, Mrgbp, Scrn1, Gcsh, Wbp11, Ajuba, Qsox1, Actn1, Pitpnm2, Tlcd3a, Skp2, Cd109,
Zfp239, Dcbld2, Upf3a, Morn4, Rbms3, Drc4, S100a11, Rae1, Rab6b, Angptl2, Polq, Trmt61a, Baz1a, Etv1, Nol9, Mbnl1, Ints13, Adamts15, Tmem209, Gli2, Smo, Large2, Fat1, Abcc5, Arhgef15,
Phf19, Slc12a4, Ulk1, Txnl4a, Cav2, Nup93, Slc67a2, Kansl1l, Kif23, Gldc, Becn2, Ramp1, Herc1, Copg1, Fitm2, Tram2, Fbxl14, Gpc1, Fut9, Rxrg, Xpo4, Mbd3, Nras, Reep3, Polr1a,
Phlpp2, Golt1b, Cers6, Fxyd5, Heatr1, Mns1, Vps50, Rbm15b, Col7a1, Wdr6, Cd1d1, Sh3pxd2b, Tsr1, Ranbp3, Pde7a, Ints3, Zfyve26, Srf, Fut8, Dlk2, Marchf6, Eloa, Bud23, Mcm4, Sema5a,
Ubap2, Serpine2, Smg7, Pelp1, Tnc, Macroh2a2, Scap, Tnfsf9, Ppp2r1b, Tmpo, Card6, Gmcl1, Dolk, Tcof1, Kti12, Mcm3, Myo1e, Myo1c, Alyref, Ythdf1, Nt5dc2, Dsg3, Diaph1, Hs2st1, Mgat5, Dhx30,
Kcnj15, Lxn, Flna, Eif1b, Cnnm4, Pcdh7, Hhip, Slc40a1, Ptpru, Slc35h1, Fam3c, Tsc2, Lurap1l, Slc35f1, Lgr6, Tbc1d30, Henmt1, Dnmt1, Cpsf6, Phf21b, Lad1, Actg1, Epha1, Foxf2, Inf2,
Jag2, Ccnd1, Ctnnal1, Arhgap42, Igf2bp2, Aqp9, Bms1, Hmga2, Mettl13, Mtcl3, Ube2v1, Tardbp, Tlr5, Ncapd3, Pdrg1, Hmgn3, Hnrnpll, Tpgs2, Mcm2, Snai1, Tnnt2, Kbtbd8, Cdc6, Cdk18, Rgs12,
Nkd2, Inka2, Ufc1, Timp3, Rpa1, Pdzd4, Ntng1, Ptprf, Mrpl3, Spata2, Brpf1

Down-regulated or lower (1554):
Aass Abcb9 Abcd1 Abcd3 Abcd4 Abcg2 Abhd16a Abhd17b Abhd2 Abhd4 Abhd8 Abraxas2 Abtb2 Acacb Acadm Acads Acap2 Acod1 Acp3 Acsl4 Acss1 Acss2 Actn4 Actr8 Acvr1b
Adam33 Adam9 Adamts3 Adamts6 Adap1 Adar Adcy7 Adcy8 Add3 Adgre5 Adgrg2 Adig Adm2 Aebp1 Afap1 Aff1 Afmid Agpat4 Agtrap Aifm2 Ak3 Akap13 Akap6 Akip1 Akr7a5
Alad Aldh18a1 Aldh2 Aldh3b1 Aldoa Aldoc Alkbh2 Alkbh6 Alpl Als2cl Alx1 Amdhd2 Amer1 Ampd3 Angptl6 Ankfy1 Ankle2 Ankrd1 Ankrd17 Ankrd22 Ankrd27 Ankrd37 Ano1 Ano6 Antkmt
Anxa7 Ap1g2 Ap3b1 Ap3s1 Ap4m1 Apbb1 Hap1 Apln Apobec1 APOBEC3H Apol6 Arf1 Arf4 Arfgap3 Arfgef3 Arfip2 Arhgap23 Arhgap26 Arhgap29 Arhgap39 Arhgap40 Arhgef16 Arhgef17 Arhgef38 Arhgef4
Arl2 Armc10 Armcx1 Armcx2 Armcx3 Arpc1b Arrb1 Arrdc3 Arrdc4 Arsa Asb13 Asb7 Asns Atad2b Atf3 Atf4 Atf5 Atf7 Atg13 Atl3 Atp10a Atp10b Atp13a2 Atp1b1 Atp2b1
Atp2c2 Atp6v0e Awat2 Azin2 B2m B3galt5 B3gnt3 B3gnt7 B4galnt1 Bahd1 Baiap2l1 Bak1 Barx2 Batf2 Bbc3 Bbln Bbox1 Bcat2 Bckdk Bcl10 Bcl2l2 Bcl3 Bcl9 Bcor Bcr
Bend5 Bex3 Bicdl2 Bicral Bik Birc2 Blnk Blvrb Bmf Bnip3 Bnip3l Bnipl Boc Bphl Brd2 Brip1 Bsdc1 Bspry Bst1 Bst2 Btbd2 Btbd3 C2cd3 Ca2 Ca9
Cables1 Cacfd1 Cadps2 Calcoco1 Camk1 Camk2d Capn5 Carmil1 Cars1 Casp3 Casp7 Cast Cavin1 Cavin3 Cblc Ccar2 Ccdc141 Ccdc28a Ccdc50 Ccdc89 Ccl17 Ccl2 Ccl5 Ccn5 Ccng2
Ccni Ccrl2 Cd14 Cd200 Cd274 Cd276 Cd47 Cd55 Cd74 Cd81 Cd82 Cdc42ep1 Cdcp1 Cdk13 Cdk19 Cdk4 Cdk9 Cdkn1a Cebpa Cebpg Celf2 Cenpv Cers3 Cers5 Cfap70
Cgnl1 Chac1 Chchd10 Chchd5 Chd2 Chid1 Chmp2a Chmp2b Chmp4b Chmp4c Chpt1 Chrdl1 Chrm3 Ciita Cish Cited2 CKMT1B Clca2 Clcn2 Cldn1 Cldn23 Cldn3 Cldn4 Cldn7 Clic1
Clint1 Clk3 Clmn Cln6 Clpp Cmas Cmpk2 Cmtm8 Cmtr1 Cnpy2 Coasy Cobl Cog7 Col4a1 Col4a2 Col5a1 Col5a2 Col9a1 Cope Cops3 Copz2 Coq2 Coq8b Coro1b Coro2a
Cotl1 Cpap Cpeb4 Cpne1 Cpped1 Cpq Cpt2 Crabp2 Cracdl Cradd Creb3 Creb3l1 Crip1 Cryzl1 Csf3 Csn2 Csnk1e Csrnp1 Cstf2t Ctbp2 Ctdsp2 Ctnnb1 Ctnnd1 Ctsc Ctsh
Ctsl Cttnbp2nl Cul7 Cwc27 Cx3cl1 Cxcl16 Cxcl9 Cyb561 Cyb5r2 Cyb5r3 Cyc1 Cyld Cyp19a1 CYP2F1 Cyth2 Dab2 Dab2ip Dag1 Dagla Daxx Dazap2 Dbnl Dcaf12 Ddit3 Ddit4
Ddr1 Ddx54 Dedd2 Dennd2b Dennd2d Dennd3 Dennd5a Dennd6a Derl1 Desi1 Dexi Dgat1 Dgka Dhcr7 Dhrs3 Dhrs7 Dhrs9 Dhx32 Dhx34 Dhx58 Dmd Dmrta2 Dnai4 Dnajc28 Dnase2a
Dnmbp Dnpep Dock11 Dpysl5 Drc2 Dsc2 Dsg2 Dtnbp1 Dtx3l Dusp10 Dusp18 Dusp28 Dusp4 Dusp5 Dvl1 Dync2h1 Dyrk1b Ech1 Echs1 Eci2 Eef1akmt2 Eef2 Eef2k Eepd1 Efna5
Efr3a Egfr Egln3 Ehf Lbp Ehmt2 Eif2ak2 Eif3d Eif3f Eif3h Eif3k Eif3l Eif4b Eif4e3 Eif4ebp1 Elf3 Elf5 Ell3 Elmo3 Emc9 Eml2 Emp2 Eno2 Enpp3 Enpp4
Epb41l4a Epb41l4b Epcam Epha7 Epn1 Epn2 Eps8l2 Erap1 Erbb3 Erlec1 Ero1a Espn Esr1 Esrra Esyt1 Evc Evc2 Evi5 Exph5 F2r F2rl1 Faah Fadd Fah Fam111a
Fam114a1 Fam120a Fam13a Fam168a Fam20c Fam32a Fam53a Fam53b Fancg Farp1 Fars2 Fas Faxc Fblim1 Fbn1 Fbxl19 Fbxl20 Fbxl4 Fbxo17 Fbxo38 Fbxo7 Fbxw4 Fbxw9 Fchsd1 Fchsd2
Fgd1 Fgfrl1 Fhip1b Fhl3 Fhod3 Fibp Fkbp11 Flot1 Flot2 Fmnl3 Fndc3a Folr1 Foxc1 Foxo3 Foxred2 Furin Fut1 Fxyd1 Fxyd6 Fzr1 G6pc3 G6pdx Gaa Gab2 Gabrp
Gadd45g Gak Galk2 Galnt9 Ganc Garem1 Garre1 Gas1 Gata3 Gatd1 Gca Gch1 Gdf5 Gdpd5 Gfer Gfpt1 Gfus Ggnbp2 Ghrl Git2 Gjb2 Gkap1 Glipr2 Glrx Gm2a
Gmnn Gnaq Gne Gng12 Gnptg Gpank1 Gpat3 Gpr108 Gpr135 Gpr137b Gpr146 Gprasp3 Gpsm3 Gpt2 Gpx4 Gramd4 Grhpr Grina Grn Gsap Gsk3a Gsn Gstk1 Gtpbp2 Gtpbp6
Guk1 Gys1 H1f0 H1f2 H2ac25 H2az2 H3-3B H6pd Hadh Hbp1 Hcfc1r1 Hdac6 Heca Heg1 Helz2 Herc6 Hexa Hhat Hid1 Hikeshi Hip1r Hivep1 Hivep3 Hk1 HLA-DMA
HLA-DQA1 Hmgcr Hnrnpa1 Hook2 Hp Hps1 Hrct1 Hs1bp3 Hsd17b11 Hsd17b8 Hsdl2 Hsp90ab1 Hspb2 Hspb8 Htatip2 Htr1f Icam1 Id2 Idh2 Idnk Ier3 IFI27L2 Ifi30 Ifi35 Ifih1
Ifit2 Ifitm10 Ifnar2 Ifnb1 Ifngr1 Ifngr2 Igbp1 Igf2bp1 Igfbp3 Ikbkb Ikzf2 Il10rb Il11ra1 Il15 Il15ra Il18bp Il1rap Il1rn Il34 Il7 Ildr1 Ilk Impa2 Inhbb Inpp5f
Inpp5k Insr Insyn1 Intu Ipo4 Ipo9 Iqgap1 Iqgap2 Irak2 Irf1 Irf2 Irf2bp2 Irf7 Irf8 Irf9 Irgq Irx1 Irx3 Isg15 Isg20 Itga5 Itga6 Itga8 Itm2b Bri3 Itm2c
Itpka Itpkc Itpr3 Itprid1 Itprid2 Jak2 Jmjd8 Jun Junb Jund Kank3 Kank4 Kars1 Kat8 Katna1 Kcnab1 Kcnab3 Kcnn4 Kcnq4 Kctd13 Kctd17 Kctd3 Kdelr1 Kdm6b Keap1
Khdrbs3 Khnyn KIAA0930 KIAA1755 Kif21b Kifc3 Kit Klc4 Klf10 Klf11 Klf12 Klf13 Klf3 Klf6 Klf9 Klhdc3 Klhdc7a Klhl13 Klhl22 Klhl24 Klhl25 Klhl36 Klhl8 Klk10 Klk14
Klk8 Krt18 Krt8 Krtcap3 Kxd1 Lap3 Larp1 Lcn2 Ldhd Lemd2 Lgals3 Lgals3bp Lgals8 Lgals9 Lhpp Liat1 Lif Limd2 Lin54 Lipa Lipe Litaf Lmo4 Lmtk2 Lnx1
Lpcat1 Lpin1 Lrch1 Lrp10 Lrp5 Lrrc61 Lrrc75a Lrrc8b Lrrc8d Lrrc8e Lsm14a Ltbp1 Ltf Ltk Lvrn Ly6e Ly75 Lyn Lzts2 Maf1 Maff Mafk Maged2 Magi3 Mal2
Mamdc2 Map3k1 Map3k15 Gck Map6 Mapk13 Mapk3 Mapkapk3 Marcksl1 Mark1 Mars1 Marveld1 Marveld3 Mat2b Matn4 Mboat1 Mboat7 Mbtd1 Mcat Mcf2l Med28 Mef2a Megf6 Mei4 Mfap3l
Mfge8 Mfsd1 Mgam Mgrn1 Mgst1 Mgst2 Mib2 Micall1 Micall2 Mief1 Miip Mitd1 Mknk1 Mknk2 Mlkl Mlph Mlycd Mmp15 Mnmip1 Mocos Mov10 Mpdu1 Mpnd Mpped2 Mpst
Mpv17l2 Mpzl2 Mrpl17 Mrpl38 Mrps16 Mrps34 Mrtfa Mms19 Msln Msrb2 Msx1 Msx2 Mta1 Mta3 Mtarc2 Mtbp Psap Mtm1 Mtmr9 Mtnr1b Mtss2 Mtus1 Muc1 Muc15 Mvb12a
Mvp Mxi1 Myadm Myd88 Myh7b Myl6b Myo18a Nmi Myo6 Myo7a N4bp1 Nab2 Naga Naglu Naif1 Nampt Napa Narf Nav3 Naxd Naxe Nbr1 Nckap1 Ndrg1 Ndrg2
Ndufa7 Ndufc2 Ndufv3 Nectin2 Nectin4 Nedd4l Nek1 Nes Nfe2l1 Nfe2l3 Nfil3 Nfkbia Nfkbib Nfkbie Nfkbiz Ngrn Nherf2 Nicn1 Nin Ninj1 Nipal1 Nit1 Nkx3-1 Nlrc5 Noc4l
Nod2 Nol4l Nop53 Nos2 Notch3 Notch4 Nox4 Noxo1 Npas2 Npc2 Npdc1 Nr1h2 Nr2c1 Tec Nrip1 Nrk Nrm Nsa2 Nsmce2 Ntaq1 Ntn1 Ntrk2 Ntrk3 Nub1 Nubp1
Nucb2 Nudt13 Nufip1 Numa1 Numb Nupr1 Nyap1 Oas3 Obsl1 Ocln Ogfrl1 Id3 Orai3 Osbpl1a Osbpl7 Ovol1 Oxa1l Oxsm P2rx7 P2ry2 P3h4 Pabpc1 Pacsin3 Padi4 Pafah1b3
Pak4 Pan3 Pank2 Papln Paqr4 Paqr7 Parm1 Parp10 Parp12 Parp14 Parp3 Parp4 Parp6 Parp8 Parp9 Patz1 Pbxip1 Pcbp2 Pcdh1 Pcdhgc3 Pck2 Pcsk5 Pcsk6 Pdcd2l Pde4b
Pde9a Pdgfrl Pdk4 Pdlim7 Pdpn Pdxk Pdzd7 Pex16 Pex6 Pfdn5 Pfkp Pgap2 Pgcka1 Pgd Pglyrp1 Pgm1 Pgpep1 Phf10 Phf21a Phlda1 Pi4k2b Picalm Pigq Pigr Pik3ap1
Pik3ip1 Pik3r1 Pilra Pim3 Pink1 Pip4p1 Pkn1 Pak1 Pkn3 Pla1a Plaat3 Plag1 Plat Plbd2 Plcb3 Plekha2 Plekhb1 Plekho2 Plet1 Plgrkt Plin2 Plin3 Plpp3 Plxdc2 Plxnb2 Pnkp
Pnpla2 Pnpla7 Pnrc1 Pold3 Poldip2 Poldip3 Polr1h Polr3c Polr3gl Pop7 Ppargc1a Ppfibp2 Ppm1a Ppme1 Ppp1r15a Ppp1r18 Ppp1r1b Ppp1r26 Ppp1r35 Ppp2r3a Prelp Prkaa2 Prkd2 Pkd2 Prkd3 Prkra
Prlr Prodh Prpf40b Prr13 Prr5 Prrg2 Prrg3 Prss16 Prss8 Prune1 Prxl2a Prxl2c Psd4 Psma5 Psmb10 Psmb2 Psmb6 Psmb8 Psmb9 Psmd8 Psme1 Psme2 Ptcd1 Ptdss2 Tep1
Ptges2 Ptgr1 Ptgs1 Ptk2 Ptov1 Ptp4a3 Ptpn13 Ptpn18 Ptpn6 Ptprj Ptprk Pwwp2b Pxdc1 Pxdn Pxmp4 Pxn Qng1 R3hdm2 Rab15 Rab17 Rab19 Rab3d Rab6a Rab7b Rabac1
Rabggta Rac1 Rack1 Rad52 Ralgds Rap1gap2 Rapsn Rarg Rasa4 Rasal1 Rassf5 Rassf6 Rassf9 Rbck1 Rbfox2 Rbl2 Rbm43 Rbm47 Rbpms Rcbtb2 Rchy1 Reep6 Relb Rfesd Rfx5
Rgl3 Rgma Rhbdf2 Rhbdl2 Rhbg Rhoa Rhobtb1 Rhoc Rhoq Rhpn2 Rigi Rims3 Rinl Ripk1 Ripk2 Rita1 Rlf Rmdn3 Rnf115 Rnf122 Rnf125 Rnf130 Rnf135 Rnf139 Zfp36
Rnf144a Rnf145 Rnf146 Rnf157 Rnf185 Rnf19a Rnf19b Rnf213 Rnf31 Rnf43 Rnf5 Rnh1 Rnpep Rorc Rp9 Rpap2 Rpl15 Rpl18a Rpl22l1 Rpl28 Rpl6 Rpl7a Rps13 Rps15a Rps19
Rps20 Rps23 Rps27a Rps3 Rps5 Rraga Rragb Rras Rreb1 Rrp7a Rrp8 Rsad1 Rsf1 Rtp4 Rusc2 Rxrb S100a1 Saal1 Sack1a Sack1f Sack1g Samd12 Samd14 Samd5 Samd9l
Samhd1 Sardh Sbno2 Sbsn Scaf11 Scamp5 Scara5 Scarb2 Scrg1 Sdhaf1 Secisbp2l Sel1l3 Selenos Sema3e Sema4b Septin10 Septin5 SERHL2 Serinc5 Serpinh1 Sertad2 Sertad3 Sesn2 Sesn3 Sestd1
Setbp1 Setd3 Setx Sft2d2 Sftpd Sfxn3 Sgms2 Spp1 Sgsm2 Sh2d4a Sh3kbp1 Shank3 Sharpin Shisa4 Shisa5 Shroom1 Shroom3 Sigirr Sik3 Sil1 Sirt2 Slain1 Slc12a7 Slc16a7 Slc18a1
Slc18b1 Slc1a1 Slc25a1 Gda Slc25a28 Slc25a30 Slc25a33 Slc25a39 Slc26a1 Slc27a1 Slc28a3 Slc29a1 Slc2a1 Slc2a6 Slc30a6 Slc34a2 Slc35a2 Slc35b2 Slc35e4 Slc37a1 Slc38a1 Slc39a14 Slc3a2 Slc40a1 Slc44a3
Slc45a3 Slc48a1 Rft1 Slc5a1 Slc5a8 Slc6a19 Slc6a4 Slc6a9 Slc7a5 Slc8b1 Slpi Smad3 Smim14 Smox Smurf1 Snta1 Snx10 Socs1 Sorbs2 Sorbs3 Xdh Sowahb Sox4 Sox5 Sox6
Spaar Spag9 Sparc Spata13 Spata6 Spcs1 Spint1 Spint2 Spns1 Sppl2a Sppl3 Spred2 Spry4 Spryd7 Spsb1 Spta1 Sptb Sptlc1 Spty2d1 Sqor Sqstm1 Srbd1 Srgap3 Srp72 Srr
Srrm4 Ssbp4 St13 St6galnac2 St8sia6 Stac Stambpl1 Stat1 Stat2 Stat3 Stat5a Stat5b Stbd1 Stc2 Steap2 Steap3 Steap4 Sting1 Stk26 Stub1 Stx5a Stxbp1 Stxbp2 Sult1b1 Sun2
Surf1 Surf4 Susd6 Sync Syngr1 Synj2 Synm Tab1 Tacr2 Taf10 Taldo1 Taok3 Tap1 Tap2 Tapbp Tapbpl Tbc1d10a Tbc1d16 Tbc1d17 Tbc1d22a Tbc1d31 Tbc1d5 Tbc1d9b Tbca Tbk1
Tbrg1 Tcaf2 Tceal8 Tceal9 Tcf20 Tcf7l1 Tcim Tcn2 Tdrd7 Tdrkh Tenm4 Tent4a Tent5a Tgfb2 Tgfbr3 Tgif1 Tgm1 Tgm2 Thbd Them4 Them6 Thra Thsd4 Ticam1 Tifa
Tinagl1 Tinf2 Tjp1 Tjp3 Tkt Tle4 Tlk2 Tln2 Tlr2 Tlr6 Tm9sf1 Tmbim4 Tmbim6 Tmc4 Tmc6 Tmc8 Tmcc2 Tmcc3 Tmco4 Tmco6 Tmem106a Tmem156 Tmem160 Tmem176a Tmem179b
Tmem184a Tmem184b Tmem219 Tmem221 Tmem223 Tmem250 Tmem266 Tmem41b Tmem51 Tmem53 Tmem67 Tmem94 Tmem98 Tmie Tmprss2 Tmprss4 Tmub2 Tnfaip2 Tnfaip3 Tnfrsf10b Tnfrsf11a Tnfrsf1b Tnfsf10 Tnfsf13 Tnik
Tnk2 Tns2 Tob2 Tollip Tom1l2 Tor3a Tor4a Tox4 Tpd52 Tpp1 Tprn Trabd Traf4 Trafd1 Trex1 Trib1 Trib3 Tril Trim21 Trim25 Trim26 Trim47 Trim54 Trim56 Trim6
Trim7 Trim8 Triobp Trip10 Trip6 Trp53inp1 Trpm4 Trpm6 Tsc22d4 Tspan14 Tspan15 Tspo Tst Ttc21b Ttc5 Ttpa Ttyh3 Tuba8 Tubb2a Tufm Tuft1 Tut7 Txnip Txnrd2 Uap1l1
Uba7 Ubald2 Ubd Ube2e2 Ube2h Ube2l6 Ube2m Ubxn2a Uckl1 Ucp2 Uevld Ulk2 Unc13d Unc93b1 Unk Upb1 Upp1 Uqcrfs1 Usb1 Use1 Usf1 Usf2 Usp22 Usp25 Usp35
Usp4 Usp54 Usp6nl Ust Vasp Vcan Vdac2 Vegfa Vegfd Vezt Vldlr Vps16 Vps28 Vps37b Vps8 Vrk3 Vsir Vtcn1 Vwa1 Wasf2 Wbp2 Wdr45 Wdtc1 Wfdc3 Whamm
Wnk2 Wnt5b Wrn Wwtr1 Xaf1 Xbp1 Xrcc1 Yaf2 Yipf3 Ypel1 Ypel3 Ywhag Zbtb10 Zbtb16 Zbtb5 Zc2hc1a Zc3h7b Zdhhc18 Zdhhc20 Zfand5 Zfand6 Zfhx4 Zfp296 Zfp318 Zfp385a
Zfp524 Zfp667 Zfp687 Zfp689 Zfp704 Zfp740 Zfp768 Zfp771 Zfpm2 Zfyve1 Zfyve27 Zkscan14 Zkscan17 Zmym2 ZNF184 ZNF205 ZNF358 ZNF558 ZNF623 ZNF646 ZNF839 Znfx1 Zranb1 Zscan21 Zswim6
Zup1
